Set: CPC014 SKB 24H-s1142-10.0
Species: Homo sapiens
Database: Enrichr library LINCS L1000 Chem Pert
Set type: genes differentially expressed after treatment with a drug or compound
Resource: https://clue.io/

Up-regulated or higher (80):
SEC61A2 GOLGA2 NREP CREB3L1 ZNF586 CD164 DCAF11 TRPM3 CXCL10 DNAJC9 KCND2 NR3C1 BSPRY BATF FSCN1 HADHA CD84 ALDH9A1 CACNA1D SUGCT CBFA2T2 HPRT1 TRAPPC3 CNOT4 RPL39L
ADGRB2 EP400 HFE SNTB2 KCNJ12 JAG1 BMP7 ACAT2 AMZ2 CA12 GHR IGHM ZNF862 PPP1R17 RPL18 ZBTB3 TP53BP1 HSP90B1 GPER1 ATP2A3 CDC5L CAMLG DSG2 PTK2B CALU
HUS1 PMM2 CCNA2 CENPC CCHCR1 DICER1 TPI1 GINS3 CRK UBE3B PPP1R14B CORO1A CRISP3 BRCA2 MPC2 KLF3-AS1 SFN EML3 CSN3 HIGD1B CMAS CLEC1B PGRMC1 GPC4 HSPH1
NQO2 ARHGAP28 MELK ALDOA SYNGR3

Down-regulated or lower (87):
ABCC8, ABHD2, ACAA2, ACOX1, ACTL8, ADAR, ADGRV1, ADH5, AIMP2, ALDH7A1, ALG12, ANK2, AP3S2, APEH, ARHGAP11A, ARHGAP25, ARMH3, ASAP3, ASS1, ATG3, ATP2B1, ATP6V0E1, BCKDHB, BCL6, BNIP3L,
C10orf95, CACNA1I, CACNB1, CADM4, CAND2, CCDC144A, CCL18, CD52, CD63, CHRNG, CLN3, COL10A1, COL11A1, COL16A1, CROCCP3, CRYZ, DICER1, DKK3, DLEC1, FAM149B1, FAM234B, FGF2, FGFR4, FOSL1, FTH1P5,
GBE1, GNA11, GRID2, GRM5, GTF3C2, HCN2, HLA-DMA, HTR3A, IFNGR1, IGFBP1, IL12A, IL16, IMPDH1, KYAT3, LGI1, LINC01565, LOC1720, NOS2, NOSIP, NOX1, NPHP4, NPHS1, NPHS2, NRIP1, PLS1,
PRAMEF11, PRKAG2, RAB27A, RASA1, RBMXL2, RNPS1, SGCB, TAF6, TESK1, TM4SF1, TRIB1, TRIM13
